Organism: Homo sapiens
Source: Enrichr library L1000 Kinase and GPCR Perturbations
Set type: genes differentially expressed after knockdown, knockout, mutation or overexpression of the named gene
Resource: https://clue.io/

Up-regulated or higher (300):
CYB5R3 SUPT16H GDI2 BCL7C TMA7 MC5R BAMBI EMSY GLRA1 SUPT5H ALDOA ALDH4A1 EP400 RAP1GAP L3MBTL1 RPL24 SDK2 AP1M2 ACOXL CETN1 KIAA0319 KRTAP4-7 INPPL1 CHRNA10 QTGAL
PEX10 NAP1L1 MPIG6B NADSYN1 EIF3D NEURL1 UTY GRAMD4 SOX4 RPL17 SCN2B EAPP AFAP1 PARVB MINDY1 COL4A3 PDGFA CHRND SRPK3 RARB MVP CHMP1A FASTK CCDC57 POU3F3
LOC646934 SRD5A3 POU2F2 THNSL2 LOC145678 VPS37A PSMA6 NSD1 FAM215A PCDHGA3 NDST1 MYT1 YLPM1 CTRL MYBL2 UBC HMGN1 HSPB2 BMP3 SYNRG GABRR2 EIF3L TMEM258 DUSP11 ABL1
LUZP2 PCDHA10 ETV3 ATP6V1C1 SPDEF EMX1 ARHGEF15 HNRNPA3P1 TNNI2 DAG1 CASP2 AIRE PRDM13 IFNA21 SLC2A4 INTS1 CAPN1 INO80B PAK2 ZNF549 STX16 SLCO4A1 HTR7P1 KCNA4 SPINT1
CBLB CDK16 ZNF280B PDE1C PTPRS HDLBP NDRG3 EPOR EPN3 PTPRA TUB DAB2 CBX2 FOXD3 ZNF84 FIBP RPL4 KDELR1 PLA2R1 PITPNM1 CASK MAMLD1 BAHCC1 POLR3B MGRN1
SLC9A5 STAM2 NCOA3 TGM2 EPN2 RPS27A RPL37 DDR1 THRB DHX57 ANKH RALGDS PDCD6 ZNF446 CCDC92 CREBZF POU3F2 SRP14 ARSD PCDHGA8 RPS14P3 CCDC51 RPS13 GPNMB SSTR3
FST TCF20 CDS1 ZNF749 PQBP1 OR10C1 OR7C1 RUBCNL AFF3 CEACAM1 FDFT1 TRIM44 COQ8B HDAC6 BAZ2A SYT12 SF3B2 CNOT6 TBC1D10B OR7E19P RFX1 NOX5 DALRD3 NFKBIL1 CYSLTR1
ZDHHC14 LRP5 PARP3 ZNF334 ULBP1 MED12 MYH14 SPTBN2 ALKBH4 ANKLE2 IP6K2 TMEM238L BRAF CYP1A2 FAM182B LOC729164 HOXD12 PRPF39 RAB4A PFKFB4 ASB1 ARID5B PLAG1 ZNF155 LRRC14
MISP MYO7A PHLDB1 GNL2 RHEB OGFR RRN3P1 FAM120C LMTK1 RPL3 NPIPB3 EEF1G FLJ20712 BRF1 TRIM45 FAF2 ACTG1 DCAKD ARHGDIG TBP DYRK1B NTRK2 YY1AP1 FOXJ2 CD5
NOD1 TP53I11 SLC38A10 KCNJ4 FOCAD NPAS2 ESRRG MSI1 UBE2D2 SP110 MSC CMTR1 OAS1 IDUA ABCA6 CYP39A1 LGMN KCNB2 USB1 SNAP25 REST HES2 ATP11A RPS2 ZNF223
KIF1A TBC1D8B CYBC1 VPS13D LAMA4 SNX24 WDR48 NDUFA10 DEF6 DNAAF2 WSB1 KCNAB2 ARNT KPNA2 IGF2BP2 DYNLT3 DONSON ACAT2 USP19 CACNA1I ASIC3 MST1L SIRPA ZC3H7B BRSK2
TAL1 SLC6A7 MFSD6 LPCAT1 COX7C MYEF2 RALGAPA1 KCTD17 KIAA1654 TBX2 TRIM27 ZNF480 CHRNA1 CFAP410 EPB41L4A-DT SLC7A4 PIP4K2A FNBP1 ARHGEF38 RING1 PHGDH TAS2R7 PLXNB3 NFKB1 SMARCB1

Down-regulated or lower (300):
EPB41L4B ADGRD2 OR2J2 TAF6L TIMM10 VIPR2 TECTA ZNF804A PPIP5K2 CC2D1A OR1A1 HMGB1 MC3R BMP10 CCL8 IHH IRF2BP1 AMDHD2 MIA2 TASL DNMT1 CTLA4 OR7E24 SPAG16 MRPS14
PAK1 SLC25A12 AIPL1 RNASEH2B ATOSB TIMM13 GSTCD CEP76 NDUFAF5 TNP2 BTK TRIM52 TSBP1 SLC35B1 PFDN1 CAPZA2 ONECUT1 CDK8 TRMT13 ATP6V1D UBE3C HAUS5 RPSA DNM2 NR2E3
EYA3 TFIP11 SULT1C2 DYNC1LI1 LGALS3BP ERCC1 TRAM2 GALNT8 IFNA5 NOL6 NCR1 PCIF1 ZFP2 ABT1 CD180 MRPS16 CT55 MRPS2 CEP57 PPP1R3A BTN3A3 DTWD1 RAD51B SLC31A2 NR2F6
ABCD2 UBE3B PPBPP2 LRIT1 GUCA1A VPS45 SEPHS1 RPS6KA6 COX10 STK16 NDST2 TBC1D2B USP8 VPS33A SNX5 ALDH9A1 GLB1 BPESC1 BTC DR1 ST8SIA3 PRR16 IQCB1 TAF5 PGAP6
EMC6 TSPAN4 CIITA SPINT3 MTMR6 TLK2 TMEM8B CUL2 ZNF407 CCNB2 RREB1 RPUSD2 CRADD RECQL ZIC4 DLEU1 JPH3 GNMT PDS5A IFNA10 NECAP1 SMC4 ILKAP SNAPC4 PBOV1
LDHB LRP10 CACNA1G NUP54 ADAM22 IL13RA1 GALNS H4C6 PCSK6 YIF1B EXOSC1 BTBD8 ARMC8 UBE3A VENTX KLHDC10 CENPM PAX2 THOP1 TNNI3K ABHD10 ENOPH1 MTPAP IFNW1 SACM1L
ANGEL1 ZNF41 ATAD2B OPRM1 MRPL52 CFLAR COQ8A SMO GSG1 LOX SLC18A1 ARPP19 DVL3 PRR3 FMO1 GNGT1 H3C12 FFAR3 SEL1L SMYD2 TMEM156 KLHL22 GPR85 PARD6A DLX4
SPRYD7 RPS28 NME3 CYFIP1 ZNF415 ASB4 PCDH11X GARNL3 FRK CRX SERPINI2 RPL21 SBNO1 DYNC2LI1 PDC USP27X MMP14 KCNH6 MTF2 GNAI3 FHL2 BTBD1 COPS2 TMEM209 RTCA
FAAH ADAMTSL2 ATP6V0A2 AFF4 TIMM17A ANKRD40 H4C1 KLK15 CCNF PPM1B C12orf43 USP9X HOXD9 ANXA2P1 CLCA3P SCLY SLC67A2 SKIC3 ZNF675 CPN2 PSMD2 CCDC91 DEDD FUZ RND1
MRPS31 INSRR URB2 PRDM5 MECR MIP FYCO1 JMJD7 ITGB7 HOXA2 P3H1 NEK3 PPP3CB GADD45GIP1 NOP56 RUFY3 PRKCB DENND2A NIT1 TOP3A ZFTRAF1 MAGEC3 LDAH PURG ZNF688
ZSCAN5A RPL18 RUNDC3B R3HDM1 DDOST TGFB1 ITGAE UPK1A MPHOSPH9 ZNF214 RFWD3 ZSCAN32 CA6 TROAP MORC1 TMEM70 LRRC2 MGC2889 ZNF507 SGF29 LETM1 MLX GNAS KIF20A RPF1
AIRIM LOC100093698 MAP2K7 PDE6C KIF2C ATF2 CHRM5 THAP11 IGFBP4 LEMD3 TAS2R13 GPR135 LOC100127886 UQCC1 LOC100505960 NT5DC3 XPO4 GRM1 RPS3 PPP1R12B STEAP1B AMOT PIN1 RFC1 ZNF282

Gene set: HIPK1 knockdown 96h PC3
